BCL11B KO MOUSE GSE9330 CREEDSID GENE 28 UP
Mus musculus (genes given as human orthologs), ChEA3 benchmark signatures

Content: genes that go up after a single transcription factor is knocked out, knocked down or overexpressed (GEO study)

Genes (354):
ABHD14A, ABRACL, AFF2, AGO4, AHI1, AKAP12, AMY1A, AMZ1, ANGPT1, ANKRD29, APBB2, APPL2, ARRDC3, AS3MT, ASB4, ASIC2, ATP11B, B3GNT5, BBS1, BCL2L11, BMP2, BMPER, BNC2, BNIP3, C1QA,
C1QB, CADM1, CADPS, CADPS2, CALB2, CAMK1, CAT, CBFB, CBLN4, CCDC50, CCDC88A, CD44, CD83, CDH11, CDH2, CDH22, CDH4, CDKN1A, CELF4, CENPC, CEP120, CHD5, CITED2, CLMP, CLSTN2,
CNTLN, CNTN5, CNTNAP4, COL4A4, COPRS, CPSF6, CRH, CRIM1, CTBP2, CTXN2, CXCR4, CXXC5, CYB5B, DACT1, DANCR, DCC, DCTD, DCX, DDC, DDX3Y, DECR2, DHDH, DLK1, DLK2, DLX1,
DLX2, DMXL2, DNAJC15, DNER, DPP10, DUSP4, DYNC1I1, DZANK1, DZIP1, DZIP3, EBF1, EBI3, ECEL1, ECHDC1, EFNB3, EIF1AX, ELAVL2, ELAVL4, EPHA5, EPHB6, ERGIC2, ETHE1, EVI5, FAM169A, FAM199X,
FAT4, FBXO17, FEM1B, FGF14, FHOD3, FIGN, FMNL2, FOS, FRMD6, GABRA3, GABRG2, GAD1, GAD2, GATM, GFRA1, GIGYF2, GKAP1, GLRA2, GNAI1, GNG2, GPR153, GRIK3, GRIN3A, GRM3, GRM4,
GSTM5, GTF2IRD2, GYG1, H1-4, HAP1, HEXB, HIVEP1, HK1, HOOK1, HPCAL1, HSDL2, HSPA1A, HSPA1B, HSPH1, ID4, IGSF21, INSYN2B, IRS1, ITGA6, ITGB8, ITIH3, JUN, KATNAL1, KCNA5, KCND3,
KCTD12, KDM1B, KDM2B, KHDRBS2, KHDRBS3, KIF26B, KLF10, KLF11, KLF6, KRT1, LAMTOR5, LANCL3, LBR, LDOC1, LHX6, LHX8, LIN7C, LMO1, LNX1, LONRF2, LONRF3, LRFN2, LRRC58, LRRC75B, LRRN3,
LRRTM3, LY86, MANBA, MAP1B, MAPK1IP1L, MAPK8, MARCHF1, MARCHF8, MEG3, MEST, METTL8, MEX3B, MFSD6, MID1IP1, MLF1, MPPED2, MTPAP, MYO16, NAP1L2, NAP1L3, NAP1L5, NEFL, NEFM, NEGR1, NEK3,
NELFB, NELL1, NKAIN2, NKAIN4, NLN, NNAT, NOVA1, NRP1, NT5DC2, NT5DC3, NTM, NTS, NTSR1, NXT2, OLFM1, OLFM3, OMA1, OPCML, ORMDL1, OTOR, PACRG, PACSIN2, PAK3, PALM2AKAP2, PANK4,
PBX3, PCDH17, PCDH8, PCDH9, PCDHB17P, PCLO, PDCL, PDZRN4, PEG3, PGM2L1, PHLDA1, PHYH, PHYHIPL, PIK3CA, PIK3R3, PLAGL1, PLCXD3, PLIN2, PLS3, PLXNC1, PNOC, POU3F4, PPM1E, PPM1H, PPP1R26,
PRKG1, PROM1, PRR13, PRR3, PSMB10, PTPRG, PTPRO, PURG, PUS1, RAB2B, RALYL, RBBP9, RBM39, RBP1, RDH10, RESP18, RETREG1, RGMB, RHOB, RHOU, RIMKLB, RIMS1, RNASE4, RNF115, RNF152,
RPP25, RPRM, RPS6KA6, RSBN1, RUNX1T1, SAP30, SAT1, SCG2, SCGN, SEC61A2, SELENOP, SEMA3C, SERPINI1, SESN3, SEZ6L, SHB, SHD, SINHCAF, SIRT1, SLBP, SLC18A2, SLC25A36, SLC36A4, SLC39A10, SLC4A10,
SLC5A3, SLC6A1, SLITRK4, SMAD1, SMARCA1, SMUG1, SNHG11, SNX8, SORCS3, SP3, SPATA13, SPSB4, SPTSSA, SRSF10, SSBP3, ST6GAL2, SYN1, SYN3, SYT13, SYT9, TAB3, TAFA2, TCEAL1, TENM1, TH,
TIPARP, TMEM230, TMEM45A, TNR, TNRC6B, TRRAP, TSEN15, TSHZ1, TSHZ2, TSPOAP1, TXNIP, TYROBP, UNC5D, UPF3B, USP33, VAT1L, VEGFC, VSTM2A, VWC2L, WSB1, XPR1, YPEL2, ZBTB12, ZCCHC12, ZDBF2,
ZFHX3, ZFHX4, ZSCAN26, ZUP1
